Gene set: Bergenin_LS 180
Species: Homo sapiens
Database: Harmonizome dataset Tahoe Therapeutics Tahoe 100M Perturbation Atlas
Description: Bergenin perturbation in LS 180 cell line (Tahoe Therapeutics)
Set type: drug perturbation
Association: gene-drug perturbation associations by differential expression of gene following drug perturbation
Measurement: gene expression by RNA-seq

Increased expression (100):
ATP1B1 SLC12A2 MYO1E EZR CD55 ALCAM LMO7 H1-0 AHNAK DSPP ENO1 PARD3B CCSER1 EMP1 PDE4D NALF1 SPTBN1 PTPRK SVIL ANXA2 ASPH HSP90AA1 AFF1 RPL4 LOC102724023
ZBTB20 HSPA8 ANTXR2 PATJ SMYD3 MUC17 ITGA2 PITPNC1 ANXA1 PTPRR P4HA1 MUC13 AGAP1 DSG2 NEBL MAML3 EGFR GRIN2B RNF217 ERC2 PCDH9 MT2A SYNE2 PTPRB LAMC2
TGFBR3 GAREM1 PSD3 MBNL1 IMMP2L NEDD9 LPP BACE2 RHPN2 SPTAN1 FRMD5 CRIM1 RORA PIGR JUN VCAN SAMD4A AUTS2 NAB1 ARHGAP42 TNFRSF21 ARHGAP21 USP6NL APP ZC3HAV1
TRPS1 EHBP1 SLC5A3 MARCHF3 FOXP1 SLC1A1 FHIT PARP14 PTPRG CEMIP PCBP1 TJP1 NAALADL2 CEACAM5 HMGA2 RIGI EGLN3 IFIT2 CCDC146 ATXN1 GREB1L ST3GAL1 PLCB1 TMC5 LGR4

Decreased expression (100):
- HSPA5 (heat shock protein family A (Hsp70) member 5)
- GAPDH (glyceraldehyde-3-phosphate dehydrogenase)
- TMSB10 (thymosin beta 10)
- MDM2 (MDM2 proto-oncogene)
- GOLGA4 (golgin A4)
- PTMA (prothymosin alpha)
- SLC7A11 (solute carrier family 7 member 11)
- PABPC1 (poly(A) binding protein cytoplasmic 1)
- RNF145 (ring finger protein 145)
- HMGA1 (high mobility group AT-hook 1)
- RPL23 (ribosomal protein L23)
- RNF43 (ring finger protein 43)
- VEGFA (vascular endothelial growth factor A)
- TNS4 (tensin 4)
- TNFRSF10B (TNF receptor superfamily member 10b)
- HSP90B1 (heat shock protein 90 beta family member 1)
- PHLDA1 (pleckstrin homology like domain family A member 1)
- NDRG1 (N-myc downstream regulated 1)
- RBM39 (RNA binding motif protein 39)
- ZFAND3 (zinc finger AN1-type containing 3)
- ANKRD11 (ankyrin repeat domain 11)
- FBXW7 (F-box and WD repeat domain containing 7)
- MED13L (mediator complex subunit 13L)
- IARS1 (isoleucyl-tRNA synthetase 1)
- RBPJ (recombination signal binding protein for immunoglobulin kappa J region)
- BIRC6 (baculoviral IAP repeat containing 6)
- SETD5 (SET domain containing 5)
- COG5 (component of oligomeric golgi complex 5)
- GARS1 (glycyl-tRNA synthetase 1)
- GPHN (gephyrin)
- MUC6 (mucin 6, oligomeric mucus/gel-forming (gene/pseudogene))
- PNISR (PNN interacting serine and arginine rich protein)
- UBA6 (ubiquitin like modifier activating enzyme 6)
- CD46 (CD46 molecule)
- EEF2 (eukaryotic translation elongation factor 2)
- RPL35A (ribosomal protein L35a)
- PRRC2C (proline rich coiled-coil 2C)
- GFPT1 (glutamine--fructose-6-phosphate transaminase 1)
- SREK1 (splicing regulatory glutamic acid and lysine rich protein 1)
- WAC (WW domain containing adaptor with coiled-coil)
- S100P (S100 calcium binding protein P)
- MON2 (MON2 regulator of endosome-to-Golgi trafficking)
- TFG (trafficking from ER to golgi regulator)
- NCOR1 (nuclear receptor corepressor 1)
- CNOT1 (CCR4-NOT transcription complex subunit 1)
- GPRC5A (G protein-coupled receptor class C group 5 member A)
- GSK3B (glycogen synthase kinase 3 beta)
- RPS19 (ribosomal protein S19)
- PUM2 (pumilio RNA binding family member 2)
- INSIG1 (insulin induced gene 1)
- HSD17B12 (hydroxysteroid 17-beta dehydrogenase 12)
- RPS6 (ribosomal protein S6)
- VDR (vitamin D receptor)
- POTEF (POTE ankyrin domain family member F)
- RAB3GAP1 (RAB3 GTPase activating protein catalytic subunit 1)
- PIK3C2A (phosphatidylinositol-4-phosphate 3-kinase catalytic subunit type 2 alpha)
- WDR43 (WD repeat domain 43)
- TRA2A (transformer 2 alpha homolog)
- RPS24 (ribosomal protein S24)
- TOP1 (DNA topoisomerase I)
- OGA (O-GlcNAcase)
- RAP1B (RAP1B, member of RAS oncogene family)
- KRT8 (keratin 8)
- VCL (vinculin)
- PKM (pyruvate kinase M1/2)
- SCD (stearoyl-CoA desaturase)
- ZMYM2 (zinc finger MYM-type containing 2)
- CALR (calreticulin)
- RPL17-C18orf32 (RPL17-C18orf32 readthrough)
- TM9SF3 (transmembrane 9 superfamily member 3)
- RBM25 (RNA binding motif protein 25)
- SREBF2 (sterol regulatory element binding transcription factor 2)
- RPLP1 (ribosomal protein lateral stalk subunit P1)
- DSCAM (DS cell adhesion molecule)
- SLC35A3 (solute carrier family 35 member A3)
- STRN3 (striatin 3)
- RPLP2 (ribosomal protein lateral stalk subunit P2)
- DHX15 (DEAH-box helicase 15)
- RPL5 (ribosomal protein L5)
- ZFC3H1 (zinc finger C3H1-type containing)
- MBNL2 (muscleblind like splicing regulator 2)
- AP3B1 (adaptor related protein complex 3 subunit beta 1)
- HNRNPD (heterogeneous nuclear ribonucleoprotein D)
- KDM6A (lysine demethylase 6A)
- RAB1A (RAB1A, member RAS oncogene family)
- ATP5F1B (ATP synthase F1 subunit beta)
- MUC5AC (mucin 5AC, oligomeric mucus/gel-forming)
- LUC7L3 (LUC7 like 3 pre-mRNA splicing factor)
- CCNL1 (cyclin L1)
- PCDHB16 (protocadherin beta 16)
- LOC112694756 (uncharaterized LOC112694756)
- RPS3 (ribosomal protein S3)
- NUP58 (nucleoporin 58)
- MKNK2 (MAPK interacting serine/threonine kinase 2)
- SLC25A5 (solute carrier family 25 member 5)
- ESRP1 (epithelial splicing regulatory protein 1)
- HNRNPA2B1 (heterogeneous nuclear ribonucleoprotein A2/B1)
- ARID4B (AT-rich interaction domain 4B)
- COPA (coat protein complex I subunit alpha)
- NBAS (NBAS subunit of NRZ tethering complex)
